Organism: Homo sapiens
Source: Harmonizome dataset LINCS L1000 CMAP Signatures of Differentially Expressed Genes for Small Molecules
Set type: small molecule perturbation
Association: gene-small molecule associations by differential expression of gene following small molecule perturbation
Measurement: gene expression by L1000 assay

Increased expression (64):
1060P11.3, ABHD4, ASNS, ASS1, ATF4, AUTS2, BACE2, CBR3, CCL2, CCNG2, CHAC1, CHEK2, CNN1, CTBP2, CX3CL1, DDIT3, DDIT4, EGF, EIF4EBP1, ENPP2, FDFT1, GADD45B, GCH1, GPM6B, HSPA1A,
HSPB8, ICAM1, KRT7, LIMCH1, MATN2, MTHFD2, MYL9, NFKBIA, NIBAN1, NNT, NR1H2, NUP210, NUPR1, PCK2, PHGDH, PIK3C2B, PIP5K1B, PLAAT3, PRKACB, PSAT1, PTGDS, PTGIS, RCN1, RPS6KA1, SCRG1,
SHMT2, SLC25A4, SLC3A2, SLC7A11, SLC7A5, SOX11, STK26, SULF1, TCF7L2, TCTN1, TSC22D3, TXNRD1, WARS1, XPOT

Decreased expression (78):
ADAMDEC1, AK4, AKR1C1, AKR1C3, ALDH1A1, ANPEP, APOA2, APOD, BCL2A1, BNIP3, BZW2, C3, CD163, CD44, CD74, CLEC2B, COL1A1, COL6A1, COLEC12, COQ8A, DOCK4, EFNB2, EIF4G1, ELK3, EMP1,
EPHB2, EREG, F2RL1, F3, FABP5, FKBP11, FOSL1, FUT8, GLA, HOPX, IER3, IGFBP4, IGHD, IGL, IL1R2, KCNJ15, KDELR3, KRT6A, KRT6B, LAMB1, LAMC2, LAPTM5, LTBP2, MCL1, MICAL2,
MMP14, MOK, NOP56, P4HA2, PERP, PHLDA1, PKM, PLOD2, POU2AF1, PRPF4, PRSS2, PTGS1, RELN, RNASE1, RRBP1, RRP12, S100A2, SAT1, SEMA3C, SERPINE1, SLC16A3, SPRR1A, SPRR1B, SRM, TF,
TGM2, TM4SF1, TUBA4A

Set: BRD-K44227013_ponatinib_HA1E_24_h_1.11_um
